Organism: Homo sapiens
Source: Harmonizome dataset CM4AI KOLF21J CRISPRi Gene Perturbation Atlas
Set type: gene perturbation
Association: gene-gene perturbation associations by differential expression of gene A following perturbation of gene B
Measurement: gene expression by RNA-seq

Increased expression (266):
A4GALT, PLIN5, IFI35, TNFAIP3, CD70, C5AR1, REEP1, SPRR2F, LMO2, FADS6, CMPK2, RASA4B, CEL, COL5A3, KLK6, TBXA2R, CACNG4, ANKS4B, TMEM204, DNAH6, INHBC, PITX2, LIF, ABCC2, CR1,
OAS3, ATP13A4, LMX1A, WDR5B, ZBTB16, KLRF1, SELPLG, SPOCK2, ZNF503, PTX3, TP73, SCG2, SLC26A9, NPB, MUC6, PGAM2, NXPH3, LRRTM2, LYST, WNT3A, DGAT2L6, MS4A15, MOGAT3, NUDT17, S100A2,
OXT, DIO3, VCX, ATP2A1, RTP1, PRDM8, HCST, PCDH8, CAPNS2, HORMAD1, SCNN1G, PDZD9, PDE7B, SLC22A13, SYCP3, ADH1A, TRPV5, PTGER4, GPA33, SRMS, LOC124906892, CRACDL, HJV, DNAI7, MYL11,
DEPP1, TMEM275, EPOP, IRAG2, YIPF7, CLDN18, SEMA4F, SLC49A3, TEX46, SPMAP1, ANKRD42-DT, AGA-DT, LINC02798, LOC124903372, LOC124902436, MINDY4B, GLYATL1B, CPHXL, CFAP107, H2BW2, HEY1, DUSP8, NHLRC4, OVOL3, TMEM17,
CXCL16, PCDHB11, PCDHA3, TERB1, OR2A7, SYCP2, PLVAP, LOX, TLR2, TLR5, FMOD, ZNF441, ASIC4, GPR87, STARD6, CCR4, LSP1, OR2L2, SCN7A, MC1R, MIA, COL20A1, ALOX15B, DDX60, KLF8,
WFDC8, HPX, TDRD10, FBP2, GABRR2, IRGM, CCDC27, BPI, CXCR4, C11orf96, BATF2, CSPG4, KPNA7, ZNF471, ALDH1L1, STAB1, C22orf15, ITGBL1, TSNAXIP1, BAHCC1, CER1, CNGB3, CALY, KCTD19, HPCA,
GPR142, MEIS1, GBX1, C10orf105, FCER1G, OR52N5, CD247, RGS8, OR4D1, C20orf144, CFAP44, ITGB2, CPA1, LSMEM1, AMN, SIGLEC16, GPR61, PRTN3, RAD9B, MIXL1, SLC51B, FOXP3, ARGFX, IFNK, GABRG1,
PADI3, MSANTD1, ANGPTL4, TNMD, ANPEP, ASAH2, IL17C, MS4A10, IRX3, ACADS, ELL3, CYSRT1, PRAP1, ABCA10, SLITRK3, PLGLB2, ACKR1, NPAS1, SMOX, POTEI, MINAR1, DPY19L2, ZNF540, LTBR, DNAJC1,
MZF1, NES, SH3BGRL2, PCSK2, NPNT, ZNF638, PCBD2, PHF21A, MBTD1, GRM4, PRKG1, INSC, ACTA2, SMO, HSPA4L, RHBDL1, OTULINL, MYO6, IFNGR2, MTCH1, RRAGC, SREK1IP1, XRRA1, SIX3, FGF17,
ETHE1, CC2D1B, RNPEPL1, TBC1D8, WWP1, GGNBP2, TAB2, ZNF174, WDR31, FRMPD2, SH2D3A, ARMC9, RNGTT, CSTPP1, SUV39H2, WRAP53, GRAMD1B, ABL2, FGFR3, GPR176, POC1A, DLX5, CDK19, CDC23, CNKSR1,
ACTN1, RAB12, WDR25, NSRP1, NCOA2, ZNF616, ZFAND2B, DCLRE1A, PVALEF, LMOD1, DNAL4, GPSM1, MYLK3, INPP1, USP21, PEX1

Decreased expression (123):
- PLAT (plasminogen activator, tissue type)
- ONECUT2 (one cut homeobox 2)
- PRPH2 (peripherin 2)
- NAT1 (N-acetyltransferase 1)
- PLXNA4 (plexin A4)
- SYT10 (synaptotagmin 10)
- C4orf33 (chromosome 4 open reading frame 33)
- RNF222 (ring finger protein 222)
- TIMM10B (translocase of inner mitochondrial membrane 10B)
- MGAT5B (alpha-1,6-mannosylglycoprotein 6-beta-N-acetylglucosaminyltransferase B)
- SP100 (SP100 nuclear body protein)
- CST11 (cystatin 11)
- RAB3IL1 (RAB3A interacting protein like 1)
- HID1 (HID1 domain containing)
- AKR7L (aldo-keto reductase family 7 like (gene/pseudogene))
- F10 (coagulation factor X)
- REEP4 (receptor accessory protein 4)
- KCNH4 (potassium voltage-gated channel subfamily H member 4)
- COX6B2 (cytochrome c oxidase subunit 6B2)
- ITGB1BP2 (integrin subunit beta 1 binding protein 2)
- TNFAIP2 (TNF alpha induced protein 2)
- TNFSF13 (TNF superfamily member 13)
- WSCD2 (WSC domain sialate O sulfotransferase 2)
- LHX1 (LIM homeobox 1)
- SGPP2 (sphingosine-1-phosphate phosphatase 2)
- IFI27 (interferon alpha inducible protein 27)
- ZNF774 (zinc finger protein 774)
- LOXL4 (lysyl oxidase like 4)
- EFNA1 (ephrin A1)
- ARRDC4 (arrestin domain containing 4)
- SLC8B1 (solute carrier family 8 member B1)
- ALS2CL (ALS2 C-terminal like)
- ZGLP1 (zinc finger GATA like protein 1)
- TAPBPL (TAP binding protein like)
- GPR34 (G protein-coupled receptor 34)
- HFE (homeostatic iron regulator)
- INCA1 (inhibitor of CDK, cyclin A1 interacting protein 1)
- ZBTB7B (zinc finger and BTB domain containing 7B)
- HOGA1 (4-hydroxy-2-oxoglutarate aldolase 1)
- UBE2R2 (ubiquitin conjugating enzyme E2 R2)
- TFCP2L1 (transcription factor CP2 like 1)
- TUBB2B (tubulin beta 2B class IIb)
- FDX2 (ferredoxin 2)
- DGKI (diacylglycerol kinase iota)
- SYAP1 (synapse associated protein 1)
- PARS2 (prolyl-tRNA synthetase 2, mitochondrial)
- TRMT1L (tRNA methyltransferase 1L)
- MVB12A (multivesicular body subunit 12A)
- DPEP3 (dipeptidase 3)
- KMT2D (lysine methyltransferase 2D)
- PIMREG (PICALM interacting mitotic regulator)
- SPART (spartin)
- ADM2 (adrenomedullin 2)
- ZFP69B (ZFP69 zinc finger protein B)
- EEF1D (eukaryotic translation elongation factor 1 delta)
- RBBP7 (RB binding protein 7, chromatin remodeling factor)
- ADCY3 (adenylate cyclase 3)
- SYNGR1 (synaptogyrin 1)
- TOR2A (torsin family 2 member A)
- RINL (Ras and Rab interactor like)
- SYT13 (synaptotagmin 13)
- TMEM167A (transmembrane protein 167A)
- TEFM (transcription elongation factor, mitochondrial)
- CAMK1 (calcium/calmodulin dependent protein kinase I)
- P2RY11 (purinergic receptor P2Y11)
- EPOR (erythropoietin receptor)
- HASPIN (histone H3 associated protein kinase)
- HMGB1 (high mobility group box 1)
- EMD (emerin)
- CDCA4 (cell division cycle associated 4)
- FMNL2 (formin like 2)
- NXT1 (nuclear transport factor 2 like export factor 1)
- ECI1 (enoyl-CoA delta isomerase 1)
- N4BP2L1 (NEDD4 binding protein 2 like 1)
- DAZAP1 (DAZ associated protein 1)
- DNAI3 (dynein axonemal intermediate chain 3)
- DUSP7 (dual specificity phosphatase 7)
- ZNFX1 (zinc finger NFX1-type containing 1)
- LIAT1 (ligand of ATE1)
- TRAPPC11 (trafficking protein particle complex subunit 11)
- KLHL11 (kelch like family member 11)
- ZCWPW1 (zinc finger CW-type and PWWP domain containing 1)
- LYSMD2 (LysM domain containing 2)
- SMIM10L2A (small integral membrane protein 10 like 2A)
- CFAP57 (cilia and flagella associated protein 57)
- SOAT1 (sterol O-acyltransferase 1)
- NPIPB12 (nuclear pore complex interacting protein family member B12)
- PNPLA7 (patatin like domain 7, lysophospholipase)
- ADAMTS5 (ADAM metallopeptidase with thrombospondin type 1 motif 5)
- EIF3M (eukaryotic translation initiation factor 3 subunit M)
- ZMYND19 (zinc finger MYND-type containing 19)
- PARP14 (poly(ADP-ribose) polymerase family member 14)
- TRIAP1 (TP53 regulated inhibitor of apoptosis 1)
- RNF14 (ring finger protein 14)
- SLC35B4 (solute carrier family 35 member B4)
- EHHADH (enoyl-CoA hydratase and 3-hydroxyacyl CoA dehydrogenase)
- IDH1 (isocitrate dehydrogenase (NADP(+)) 1)
- MAP1B (microtubule associated protein 1B)
- E2F1 (E2F transcription factor 1)
- TRANK1 (tetratricopeptide repeat and ankyrin repeat containing 1)
- ARPC5L (actin related protein 2/3 complex subunit 5 like)
- DOCK8 (dedicator of cytokinesis 8)
- MME (membrane metalloendopeptidase)
- ADGRB3 (adhesion G protein-coupled receptor B3)
- ZNF418 (zinc finger protein 418)
- BICRAL (BICRA like chromatin remodeling complex associated protein)
- STX7 (syntaxin 7)
- LMLN (leishmanolysin like peptidase)
- SART3 (spliceosome associated factor 3, U4/U6 recycling protein)
- SLC25A10 (solute carrier family 25 member 10)
- CAMKK1 (calcium/calmodulin dependent protein kinase kinase 1)
- FAM149A (family with sequence similarity 149 member A)
- USP46 (ubiquitin specific peptidase 46)
- RAPGEF1 (Rap guanine nucleotide exchange factor 1)
- EIF4G1 (eukaryotic translation initiation factor 4 gamma 1)
- ZFP42 (ZFP42 zinc finger protein)
- ST7 (suppression of tumorigenicity 7)
- GFOD2 (Gfo/Idh/MocA-like oxidoreductase domain containing 2)
- SRFBP1 (serum response factor binding protein 1)
- GPR108 (G protein-coupled receptor 108)
- SLC9B2 (solute carrier family 9 member B2)
- SMN2 (survival of motor neuron 2, centromeric)
- EXOSC1 (exosome component 1)

Set: PRR12
proline rich 12.  (NCBI Entrez Gene Database, 57479)
